Organism: Homo sapiens
Source: Harmonizome dataset NIBR DRUG-seq U2OS MoA Box Gene Expression Profiles
Set type: drug perturbation
Association: gene-drug perturbation associations by differential expression of gene following drug perturbation
Measurement: gene expression by RNA-seq

Increased expression (1):
- TIMM8B (translocase of inner mitochondrial membrane 8 homolog B)

Gene set: AA-07-BW60_10uM
Dose=10uM, Moclobemide, MAO-A Inhibitors targeting MAOA (Novartis, 4235)
Link: https://pubchem.ncbi.nlm.nih.gov/compound/4235
